# CPC006 A549 24H-chr 2797-80.0

Organism: Homo sapiens
Source: Enrichr library LINCS L1000 Chem Pert
Set type: genes differentially expressed after treatment with a drug or compound
Resource: https://clue.io/

Up-regulated or higher (40):
ACTG1, ADH5, ALG12, ANP32A, APOE, ATP2B1, BCR, C11ORF48, CCDC30, CCL18, CDH3, CDHR1, CFLAR, CORO1A, CYP3A43, DDX28, DUSP6, ERLIN1, EZH2, FBXL12, FFAR2, FOXC2, GLP2R, GPX1, HEMK1,
HLF, HOMER2, HRC, HSD17B11, IRS4, MNAT1, NOX1, NPM1, RFC5, SH3BP5, SLC5A6, TM9SF1, TRIM13, ZNF821, ZNF83

Down-regulated or lower (64):
- FLJ11292
- CADM4 (cell adhesion molecule 4)
- DPF2 (double PHD fingers 2)
- CENPC (centromere protein C)
- TMEM267 (transmembrane protein 267)
- GRK3 (G protein-coupled receptor kinase 3)
- ACTB (actin beta)
- TIMM17B (translocase of inner mitochondrial membrane 17B)
- DAXX (death domain associated protein)
- ATF4 (activating transcription factor 4)
- EED (embryonic ectoderm development)
- PROS1 (protein S)
- PTPRC (protein tyrosine phosphatase receptor type C)
- COMT (catechol-O-methyltransferase)
- ADCY9 (adenylate cyclase 9)
- ADAMTS7 (ADAM metallopeptidase with thrombospondin type 1 motif 7)
- BCL6 (BCL6 transcription repressor)
- ALDH6A1 (aldehyde dehydrogenase 6 family member A1)
- FXYD3 (FXYD domain containing ion transport regulator 3)
- SACK1E (scaffolding CK1 anchoring protein E)
- C19orf53 (chromosome 19 open reading frame 53)
- RRN3 (RNA polymerase I transcription factor RRN3)
- ATP8B4 (ATPase phospholipid transporting 8B4 (putative))
- SHC1 (SHC adaptor protein 1)
- AKR1C1 (aldo-keto reductase family 1 member C1)
- CTNS (cystinosin, lysosomal cystine transporter)
- ZC2HC1C (zinc finger C2HC-type containing 1C)
- WASF3 (WASP family member 3)
- NENF (neudesin neurotrophic factor)
- RAP1GDS1 (Rap1 GTPase-GDP dissociation stimulator 1)
- DOT1L (DOT1 like histone lysine methyltransferase)
- EML3 (EMAP like 3)
- C2CD2 (C2 calcium dependent domain containing 2)
- CLDN11 (claudin 11)
- CES3 (carboxylesterase 3)
- CDC16 (cell division cycle 16)
- BZW1 (basic leucine zipper and W2 domains 1)
- LDAH (lipid droplet associated hydrolase)
- APAF1 (apoptotic peptidase activating factor 1)
- AKT1 (AKT serine/threonine kinase 1)
- ZDHHC6 (zDHHC palmitoyltransferase 6)
- GPLD1 (glycosylphosphatidylinositol specific phospholipase D1)
- MAPK13 (mitogen-activated protein kinase 13)
- TOR1A (torsin family 1 member A)
- ARL1 (ARF like GTPase 1)
- CD320 (CD320 molecule)
- GRM1 (glutamate metabotropic receptor 1)
- ADGRE3 (adhesion G protein-coupled receptor E3)
- CALU (calumenin)
- NALF2 (NALCN channel auxiliary factor 2)
- JMJD6 (jumonji domain containing 6, arginine demethylase and lysine hydroxylase)
- CDKN2D (cyclin dependent kinase inhibitor 2D)
- BCAT1 (branched chain amino acid transaminase 1)
- ANKRD2 (ankyrin repeat domain 2)
- ESRRA (estrogen related receptor alpha)
- FGFR1 (fibroblast growth factor receptor 1)
- CUL4A (cullin 4A)
- APPBP2 (amyloid beta precursor protein binding protein 2)
- BABAM2 (BRISC and BRCA1 A complex member 2)
- CA12 (carbonic anhydrase 12)
- STAT5B (signal transducer and activator of transcription 5B)
- ETF1 (eukaryotic translation termination factor 1)
- DNAJC9 (DnaJ heat shock protein family (Hsp40) member C9)
- CD86 (CD86 molecule)
